Organism: Homo sapiens
Source: Enrichr library LINCS L1000 Chem Pert Consensus Sigs
Set type: genes differentially expressed after treatment with a drug or compound
Resource: https://maayanlab.cloud/sigcom-lincs/#/Download

Up-regulated or higher (248):
ABCC3, ACP6, ACTA2, ACTN1, ADAM28, ADH5, ADO, ADORA2B, AEBP1, AKAP12, AKR1C2, ALDH18A1, ALOX5AP, AMPD3, AREG, ARHGAP1, ARHGAP22, ASCL1, ATG101, AXL, BAG2, BASP1, BEX1, BHLHE41, BPI,
C3AR1, CAMK2G, CBX6, CCL4, CCNB2, CCT2, CD1E, CD2, CD69, CD83, CDC25A, CDC25B, CDH2, CDH6, CDK2AP1, CEACAM6, CEACAM8, CEMIP, CFTR, CHUK, CILP, CLEC5A, COMP, CP, CRELD2,
CRIPT, CRK, CRKL, CSGALNACT1, CST7, CTPS1, CXCL9, CYCS, CYP2J2, DDX21, DEFA4, DENND4B, DGKZ, DIPK1A, DKK1, DNALI1, DPYSL3, DRAM1, DRC9, EBP, ELN, EMX2, EPYC, ERAP2, EREG,
ERLIN1, EXOSC4, FAIM2, FAM120A, FAM171A1, FBXO21, FGF18, FGFR3, FJX1, FOSB, FST, FYB1, GABRE, GALNT6, GAS6, GFI1, GFOD1, GGH, GGT1, GLDC, GNL2, GSDME, GUCY1A1, GYG1, HEG1,
HLTF, HMGA1, HP, HTRA1, ICA1, IKZF1, IL13RA2, IL1RAP, IMPA1, INHBA, IPO13, ISOC1, KRT13, KRT19, KRT23, KRT5, KRT6A, KRT7, LAMC2, LDLRAD4, LGR5, LOXL1, LOXL2, LTBP2, LTF,
LYPD1, MAK16, MAP1A, MECOM, MEIS1, MID1, MLF1, MMP1, MMP8, MMP9, MNAT1, MTDH, MXRA7, NACC2, NBL1, NMRK1, NOLC1, NOP16, NOP56, NPY, NUPR1, OXTR, P2RY13, P4HA1, PABPC4,
PAK1IP1, PAN2, PATZ1, PCDH9, PDE4DIP, PFKP, PHKA1, PLAGL2, PMEPA1, PMPCA, POLR2H, POLR2K, PPA1, PPIF, PPRC1, PRAME, PRKCQ, PRR7, PRSS12, PSMG1, PTDSS1, PTGIS, PTX3, RAB13, RAMP1,
RASSF2, RBP1, RBPJ, REPIN1, RGCC, RGS1, RHOBTB3, RPIA, RPS4Y1, RRP8, S100A2, S100A7, S100A8, S100A9, SACS, SAMSN1, SCO2, SDC4, SEL1L3, SELPLG, SERPINF1, SFN, SFRP4, SH3BP4, SH3TC1,
SLA, SLC15A2, SLC16A4, SLC20A1, SLC25A14, SLC25A15, SLC26A2, SLC35F2, SLPI, SORBS3, SOX11, SPA17, SPATA20, SQLE, SRPRB, SSPN, STAP2, STAR, STK17A, SYNE1, SYT11, TENM4, TGFB1I1, THBS1, TIMP3,
TLR2, TLR4, TMOD1, TMPRSS4, TNFSF4, TNIP1, TPM2, TRAF3, TSEN2, TSPAN8, TSPYL5, TUBB6, TWNK, UCHL1, UTP14A, WDR41, WFDC2, WT1, ZFHX3, ZFPM2, ZMAT3, ZNF281, ZNF365

Down-regulated or lower (244):
ABCC5, ABHD3, ACP5, ADGRL2, ADH1B, AGR2, AGRN, AHSP, AIM2, ALAS2, AMPH, AQP1, ARF6, ARG2, ARHGAP44, ASMTL, ATF3, ATP6V0C, ATP6V1D, AZGP1, BACH1, BLNK, BLVRB, BMP2, BSG,
CA2, CAMK2N1, CASP1, CASP10, CBLB, CCN3, CCNG2, CD2AP, CD36, CD55, CD93, CDH1, CDKN1B, CDKN1C, CFD, CGA, CHGB, CITED2, COBLL1, COL15A1, COXFA4L2, CPD, CPE, CRABP1, CRABP2,
CREBBP, CRYAB, CSNK1A1, CST6, CTNNA1, CTSE, CXCL14, CYB5A, DCLK1, DDIT3, DHRS11, DLD, DNAJA3, DSTN, DUOX2, DUSP11, EDNRB, EFNA5, ELF5, EXPH5, F3, FAM110B, FBLN2, FGA, FGB,
FGD6, FGF13, FLRT3, FRY, FRZB, FSTL1, FZD5, GALNT12, GALNT3, GAMT, GDF15, GNS, GPM6B, GSTA4, GSTT1, GTPBP2, GULP1, GYPC, HAT1, HBB, HBD, HBP1, HHEX, HK2, HLA-DQA1,
HMG20B, HMGCS1, HOXB6, HOXC6, HPGD, HSPA2, HSPA9, IDH1, IFIT2, IFIT3, IMPA2, ITGA6, JCHAIN, JPT1, JUND, KDM6A, KDR, KRT1, LPCAT1, LSM5, LUM, MAFB, MAOA, MAP3K2, MAPKAPK5,
MBOAT7, METTL9, MFSD12, MIA, MICU2, MKNK2, MMADHC, MME, MOB4, MT1X, MTFR1, NAT1, NDUFB4, NELL2, NES, NFAT5, NFATC3, NID1, NPEPL1, NPIPB3, NPL, NQO2, NRGN, NTS, OAZ1,
ORC4, OSBPL10, P2RY14, PCCB, PCSK1, PDGFD, PDZK1IP1, PEG10, PF4, PLK1, PLK2, PLP1, PLS3, PMEL, POLR2L, PPL, PPP2R5E, PRDX2, PSMD2, PTER, PUF60, QPCT, RAB11FIP1, RAB20, RAB2A,
RAB38, RGS2, RHBDF1, RND3, RNF11, RNF128, RXRA, SALL1, SASH1, SCAND1, SCUBE2, SELENBP1, SELENOP, SERPINB9, SFRP1, SGPP1, SH3BGRL3, SIAH2, SLC39A6, SLC4A1, SLC6A14, SLC7A8, SLIT2, SNRK, SOSTDC1,
SOX10, SPINK1, SPINK4, SPON2, SST, STC1, STIMATE, STK24, STUB1, STXBP2, TAC1, TBL1XR1, TFAP2C, TFF1, TFPI, TGFBR3, TGIF1, THBD, TM4SF4, TMEM100, TMEM176B, TMSB15A, TNC, TPM4, TRIB3,
TSPAN13, TSPAN4, TUBB2A, TXNDC9, TXNIP, UBE2H, UBQLN2, UGP2, VAMP8, VAPA, VEGFD, WNK1, XPO7, ZFP36L1, ZNF117, ZNF217, ZNF43, ZNF586, ZNF91

Gene set: Valaciclovir
